Organism: Homo sapiens
Source: BioGRID ORCS
Library: CRISPR/Cas9-bEXOmiR (minus MMM sub-library) (CRISPRn, knockout, Cas9)
Format: Pool, phenotype screen
Genes scored: 18508
Analysis: CasTLE
Hit criterion: Score.2 (CasTLE Effect) <= -2.0 AND Score.4 (Log10 (p-value)) > 2.5 OR Score.2 (CasTLE Effect) >= 2.0
Study: Lu A (2018), PMID 30556811

Hits (610):
BSPH1, PSMB10, CENPX, SULT1C3, RNF146, KLHL8, RNF31, ZGPAT, ATOSA, CST8, SNU13, CNTF, NIBAN2, CTSW, PPP1R14D, POP1, TMEM115, LONP1, FFAR2, ENSG00000268852, OR52N4, SERP1, ENSG00000256566, PPP1R1C, SYT7,
INHBE, LINC03047, PRPF8, PDE11A, LYL1, OR6C6, AGBL5, OR1J1, RTN4R, LYPD6B, OR2F1, GBP1, METTL23, TRIM65, NEK6, IGKV3-15, CFAP70, NUTF2, PCDHB5, NHS, TREM1, PLEKHO2, PDCD11, HCN4, NPIPB12,
MORN3, APOA2, ASPHD1, KRT75, EFHC2, XPO5, GREB1L, AGRP, CCDC198, PBLD, MVB12B, STRN, KLF4, ERI3, CYYR1, C1QL3, B3GAT3, PLEKHN1, RBMXL2, MS4A18, TMEM236, OR1D5, PDCD6IP, RANGAP1, DOCK9,
SDF2, CSHL1, ADCY4, HDAC4, CA5A, HRH3, IRX1, ST20, FOXC1, INPP5A, AKAP8L, GNAI1, PCDHA9, PRRT4, GARIN1B, TRIM39-RPP21, OOEP, MAU2, ADI1, RBFOX1, DECR1, MIIP, IMPA2, HOXD10, HELT,
TICAM2, KRT23, MAP7D1, EGFL8, HGS, PDE6G, PRKAR1B, ZNF891, GNB1, AXIN2, POLR3G, KIAA1191, GPATCH11, TP53INP1, RNF19A, ABRAXAS2, ANKEF1, COL4A2, PLK5, SORBS3, ZNF276, NAALADL1, MPL, SPHKAP, EPDR1,
GDNF, MGAT4A, PRRG3, PSG5, SLC7A6OS, RIIAD1, TTC7A, CSN3, ENSG00000268965, STK10, RORA, PRB1, C8orf34, TMLHE, HNF4G, SNAPC5, SMIM13, LRRC45, CYTH2, ZNF177, ATP6V1G2-DDX39B, LHFPL7, TMEM198, RAB18, ENSG00000268076,
CHAMP1, ENSG00000267157, HBG2, TMEM170A, MED4, C2orf66, TNS2, ILDR1, AC084871.1, CIB3, ZNF134, KLK2, NODAL, TTC39C, TATDN2, CNPY2, DYRK1A, PSMA2, TMEM202, TRBV23OR9-2, CIRBP, UBE3B, SNCAIP, RPGRIP1, KRTAP4-3,
LRRC74A, SLC9B1P1, OLFM1, ENSG00000272822, BEX4, TACR1, ABCA7, STARD3, ENSG00000258466, ENSG00000269808, ZNF697, C1orf52, SPTBN1, SCN7A, ARFGAP3, PDZD8, ENSG00000152726, MAPKAPK2, PKIB, TEX14, LIPF, SERPINE2, RNF121, USP11, UBASH3A,
LPIN3, FOLH1, CELA3A, ZNF462, PDZRN3, ULBP2, RGN, CCT8L2, IGHV5-51, ISLR, HIF3A, SLC6A17, OPN3, REPS1, CDCA2, CAV2, ITGA6, HNRNPUL1, IGLON5, SYNE3-AS1, ZNF821, PIP4K2A, PGPEP1, UBE2K, TMEM64,
DIO2, MFSD2B, ORAI2, PPP1CB, ENSG00000108270, CFAP300, LYN, CCDC117, TMPRSS11E, OTX2, ZFP42, ENSG00000268702, USP39, H2AC20, TVP23C, PJA1, LMNA, COLGALT2, ADAMTS8, SON, DNAJB13, IL19, GALK1, C15orf32, SLC22A6,
SWSAP1, ENSG00000197723, NSUN5, TTYH2, OTX1, COA3, ADAM23, KCNJ6, TBC1D22A, SPX, TPSD1, ZAP70, FAM131B, MORF4L1, LOC441179, FOXA1, UBAC2, EPHX1, MGP, DMTF1, THSD1, LINC02905, HECTD2, MKRN3, BTC,
KLF11, NLGN3, BAG4, ADCY8, OTUD6B, STMN3, ENSG00000211671, CD36, UBE2W, TMEM200B, TMA7, STEAP1, SAPCD1, TNFSF12, PRSS58, ANKZF1, MBOAT1, GABRP, ACER2, TRAV6, BHLHE41, MYO5C, CRCP, SERINC2, FAM111B,
OSTF1, OR2F2, CDIP1, DDX3X, LRCH1, HEPACAM2, Z85994.1, ALDH1B1, ZNF880, MCOLN1, BATF3, MEX3A, CDC20B, PLD3, PSMC6, SP8, TAS2R7, EXOC3L1, IFT70B, CDC25C, PHOX2B, LGALS14, AHCYL1, IGHV4-34, DNAJB5,
RNF19B, CSTL1, RALB, ISM1, ZFP36L2, PDF, TMEM144, CMA1, NIPAL2, CFDP1, PABPN1, ZNF30, OR2A1, CLSTN1, TMEM244, SH3PXD2B, STX4, TGFBR1, GRHPR, BID, SCAF8, SKI, CLN3, GALNT2, SLC8A1,
TBC1D24, HMG20B, TXNL1, MYH7B, XXYLT1, ZNF816, UBE2F, DHDH, OOSP2, ENSG00000267360, MUC6, GPN1, CASP9, LINC02166, KCNC1, MBD3L5, INSIG1, SPANXD, PAFAH2, TRIM64C, PLBD2, AKR1B1, DBNDD2, FAM47C, PRDX4,
CREB3L2, CHRFAM7A, AQP2, SFTA3, BTBD10, CGB8, HMBOX1, CSDE1, CTSH, CDH10, UNC45A, AMPD2, KRT12, ZNF14, PSMA1, ZRANB1, FOXI1, AMH, NPEPL1, B3GNT7, PPP1R3B, LCE5A, DRC3, SLC30A4, HRCT1,
TASOR2, SPACDR, ENSG00000256407, LRIT1, TRAV13-2, TBCD, ENSG00000267954, ZNF16, CHD4, CDK13, ZNRF2, DTL, TFR2, ATP6V0E2, RNASE11, CCDC188, DBF4B, PELI1, KHDRBS2, UBE2J2, FBXO2, TRGV11, LNX1, OR2Z1, VWDE,
MS4A12, IFIT3, BCAS2, UBA2, CNOT4, AC026202.3, H2AC21, FAM227A, STT3B, OS9, RNF152, LINC02911, TM6SF2, PCDH17, FMO1, TLCD3A, DHH, CPQ, RIOK1, DRD2, VCY, USP29, STX12, ENSG00000267140, RORB,
ABCB11, METTL14, USP8, SPSB2, KAT5, EFEMP1, CCIN, TINAG, HERPUD1, PLCG2, MIB2, ENSG00000272442, YWHAH-AS1, TACR3, DTX1, FAM234B, LRRTM2, BTN2A1, TRIM60, ENSG00000157358, HPD, CUEDC2, LRRC8C, LAPTM5, SYMPK,
PFKL, SAR1A, ENSG00000269605, PRSS23, CGB2, AC022679.2, TIMP1, C8orf58, HSPA1L, SLC67A2, MYO5B, NDUFS2, MED16, CHORDC1, BAG3, OR10H3, ARHGAP35, FBXO38, CCDC112, FAM181A, VPS53, CASK, HECTD4, ASZ1, COX15,
CALR, SRPK1, FTSJ1, DNASE1L1, DDX17, OR7C1, GPR161, SLC15A1, NANOS1, SERPINC1, ADD1, MAGEA11, AMD1, TP53, C16orf86, EPO, USP53, SUPT5H, KIF1B, FAM209A, RNF138, NGFR, CLK4, UPF2, LMTK2,
FRG2B, NGDN, YIPF3, ENSG00000269175, NINL, SLC37A4, MAPT, PAXIP1-AS2, NOL4L-DT, MMP23B, LCAT, CLECL1, GPR142, IL27, SLC26A4, TMEM47, FBXO9, KRTAP9-2, NPY1R, CA8, ENSG00000198327, DLEU7, MTRNR2L12, GPR158, TMEFF1,
CIMIP1, POC1A, ADGRD1, GTF2H4, LILRA2, PAMR1, LDAF1, LRRCC1, ENSG00000272781, MKS1, KAT2B, FAM86B2, ZNF678, DNAJC9, PSMC3IP, ATP9A, MBTPS1, MEST, TMEM203, SEMG1, TUSC3, OVOL1, CDRT4, PLCG1, ENSA,
TMEM40, CHMP4C, CXCL6, BCLAF1, PAN2, NOMO3, TTC9, CCT4, LIPJ, AFG2B, ATG7, RBMY1B, ITGAD, PRAMEF19, HYOU1, ENSG00000176034, VPS16, IGKV2-30, CNST, NAA30, DYNC1LI2, SNX31, MFGE8, HLA-E, FBXO3,
PCNX2, SOFU1, PRDM7, GPX4, BORCS5, SERTAD2, COLEC10, CGRRF1, LDLRAP1, IER5L

Screen: Extracellular vesicle release effector genes in K-562
Genes with a negative effect score show reduced extracellular bEXOmiR abundance upon deletion and normally act to acitvate EV production|Genes with a positive effect score show increased extracellular bEXOmiR abundance upon deletion and normally act to suppress EV production
Cells: K-562 (Chronic Myeloid Leukemia Cell Line)
Setup: Timecourse, 48 Hours
Phenotype: vesicle distribution
